Organism: Homo sapiens
Source: Enrichr library LINCS L1000 Chem Pert
Set type: genes differentially expressed after treatment with a drug or compound
Resource: https://clue.io/

Up-regulated or higher (28):
AASS, ABI2, ADA, ALDH18A1, ATP6V0C, BCR, BMAL1, CDC45, COPZ2, DHX38, FEZ2, GYPA, HNRNPA3, KLF9, KLHL35, LOC145678, NRIP3, RPAP1, TBKBP1, TNFRSF21, VIPAS39, WASHC3, ZNF783, ZNF787, ZNF79,
ZNHIT2, ZNHIT3, ZNHIT6

Down-regulated or lower (19):
HLA-DRA, ARL2BP, CHRNA5, PEA15, ASMTL, LDB3, FAM184A, SLC25A4, CCL19, AGK, NPRL3, KCNK7, CRY2, NSUN5P1, PRKACA, BNIP3, CACNA1I, KIF18B, ACOX1

Set: CPC009 VCAP 6H-penicillin v-10.0
